# nimodipine-6320

Organism: Homo sapiens
Source: Harmonizome dataset CMAP Signatures of Differentially Expressed Genes for Small Molecules
Set type: small molecule perturbation
Association: gene-small molecule associations by differential expression of gene following small molecule perturbation
Measurement: gene expression by microarray

Increased expression (99):
CORO1A, ETNK2, RBM19, RAD54L2, ASIC1, DNAI2, N4BP1, CASP10, YIPF4, LATS1, PAIP2B, SIRT5, AOC2, DRC4, CDC14B, ATN1, NBEAL2, FGF17, MAPK14, PRDX2, MLH3, PTCH1, ERG28, SCAPER, MLLT10,
ZMYND11, STC2, HLA-DPA1, CUL7, PFKFB2, EGFR, KCNN1, RNF170, PCNX2, TMSB15A, ABCA2, INPP5J, CTSF, GLRB, ZNF440, ARID1A, RPL10, PIN4, GABRR2, NPY2R, EML2, HFE, CYP2E1, WWOX, LAMP1,
RAPGEF5, CLDN17, THOC5, SLC1A4, ALDOB, DNAJA4, TMEM131L, DDR1-DT, PGPEP1, DDIT3, HTR3A, SRD5A2, ACADSB, RALGDS, PKP4, FAM174B, SMR3A, FBXO31, GRIK5, NPEPL1, SHMT1, LAT2, GSTM5, ATXN2L, PTPRE,
APOM, CRYGC, NAB2, ASMTL, SLC24A1, GNA14, VEZT, SAYSD1, TCP11L1, UBA7, CSGALNACT1, STC1, QTMAN, CYLC1, DNAJC28, ACOX3, ERMAP, PALM, NOL12, CDT1, PARP6, PHACTR2, BICD1, SULT1A2

Decreased expression (100):
- KCTD7 (potassium channel tetramerization domain containing 7)
- ZNF197 (zinc finger protein 197)
- JCAD (junctional cadherin 5 associated)
- CNNM4 (cyclin and CBS domain divalent metal cation transport mediator 4)
- PDE12 (phosphodiesterase 12)
- FADS3 (fatty acid desaturase 3)
- GNA13 (G protein subunit alpha 13)
- IDI2-AS1 (IDI2 antisense RNA 1)
- ZNF215 (zinc finger protein 215)
- ONECUT2 (one cut homeobox 2)
- CBR4 (carbonyl reductase 4)
- PIK3R2 (phosphoinositide-3-kinase regulatory subunit 2)
- ZNF665 (zinc finger protein 665)
- POM121 (POM121 transmembrane nucleoporin)
- LMO7 (LIM domain 7)
- BDH1 (3-hydroxybutyrate dehydrogenase 1)
- NUPR1 (nuclear protein 1, transcriptional regulator)
- TAF12 (TATA-box binding protein associated factor 12)
- ATAD5 (ATPase family AAA domain containing 5)
- TUBA4B (tubulin alpha 4b)
- TUBB2B (tubulin beta 2B class IIb)
- RASSF8 (Ras association domain family member 8)
- ULBP2 (UL16 binding protein 2)
- PLD2 (phospholipase D2)
- CPSF7 (cleavage and polyadenylation specific factor 7)
- TUBA3D (tubulin alpha 3d)
- KBTBD4 (kelch repeat and BTB domain containing 4)
- NME3 (NME/NM23 nucleoside diphosphate kinase 3)
- ZNF358 (zinc finger protein 358)
- TPRA1 (transmembrane protein adipocyte associated 1)
- LNPEP (leucyl and cystinyl aminopeptidase)
- LRRC37A3 (leucine rich repeat containing 37 member A3)
- TRMT2A (tRNA methyltransferase 2A)
- LOC202181
- LYRM9 (LYR motif containing 9)
- CCDC85C (coiled-coil domain containing 85C)
- KDM5C (lysine demethylase 5C)
- SEC61A2 (SEC61 translocon subunit alpha 2)
- ZSCAN16 (zinc finger and SCAN domain containing 16)
- SNTA1 (syntrophin alpha 1)
- RPL23AP32 (ribosomal protein L23a pseudogene 32)
- EFNA1 (ephrin A1)
- EXD3 (exonuclease 3'-5' domain containing 3)
- ZNF552 (zinc finger protein 552)
- GUCY1A1 (guanylate cyclase 1 soluble subunit alpha 1)
- TOP6BL (TOP6B like initiator of meiotic double strand breaks)
- ENTPD3 (ectonucleoside triphosphate diphosphohydrolase 3)
- IFI30 (IFI30 lysosomal thiol reductase)
- B4GALNT1 (beta-1,4-N-acetyl-galactosaminyltransferase 1)
- MAPK3 (mitogen-activated protein kinase 3)
- GDAP1 (ganglioside induced differentiation associated protein 1)
- GSTT1 (glutathione S-transferase theta 1)
- MRPS18C (mitochondrial ribosomal protein S18C)
- SCD5 (stearoyl-CoA desaturase 5)
- PCBP4 (poly(rC) binding protein 4)
- PRPH (peripherin)
- LRP6 (LDL receptor related protein 6)
- PRR15L (proline rich 15 like)
- PHLDA3 (pleckstrin homology like domain family A member 3)
- CHCHD3 (coiled-coil-helix-coiled-coil-helix domain containing 3)
- WFDC2 (WAP four-disulfide core domain 2)
- ZNF639 (zinc finger protein 639)
- USP5 (ubiquitin specific peptidase 5)
- ADAM15 (ADAM metallopeptidase domain 15)
- GMEB1 (glucocorticoid modulatory element binding protein 1)
- UNC119 (unc-119 lipid binding chaperone)
- GALT (galactose-1-phosphate uridylyltransferase)
- IL15RA (interleukin 15 receptor subunit alpha)
- RNF126P1 (ring finger protein 126 pseudogene 1)
- IFNAR1 (interferon alpha and beta receptor subunit 1)
- MAPK12 (mitogen-activated protein kinase 12)
- GTPBP2 (GTP binding protein 2)
- GNG7 (G protein subunit gamma 7)
- PC (pyruvate carboxylase)
- FOXN2 (forkhead box N2)
- ZNF528 (zinc finger protein 528)
- PTGES2 (prostaglandin E synthase 2)
- VWA1 (von Willebrand factor A domain containing 1)
- WDR18 (WD repeat domain 18)
- ZNF778 (zinc finger protein 778)
- SNAPC2 (small nuclear RNA activating complex polypeptide 2)
- FCGRT (Fc gamma receptor and transporter)
- SLC17A5 (solute carrier family 17 member 5)
- KCNN4 (potassium calcium-activated channel subfamily N member 4)
- DLL3 (delta like canonical Notch ligand 3)
- TMBIM1 (transmembrane BAX inhibitor motif containing 1)
- FUZ (fuzzy planar cell polarity protein)
- SPSB1 (splA/ryanodine receptor domain and SOCS box containing 1)
- USB1 (U6 snRNA biogenesis phosphodiesterase 1)
- FPGS (folylpolyglutamate synthase)
- SLC26A6 (solute carrier family 26 member 6)
- FGF23 (fibroblast growth factor 23)
- ZBTB44 (zinc finger and BTB domain containing 44)
- SARS2 (seryl-tRNA synthetase 2, mitochondrial)
- MYO1D (myosin ID)
- JUNB (JunB proto-oncogene, AP-1 transcription factor subunit)
- MUC3B (mucin 3B, cell surface associated)
- C1orf159 (chromosome 1 open reading frame 159)
- SPATA7 (spermatogenesis associated 7)
- NLGN1 (neuroligin 1)
